CPC006 RMGI 6H-pik-90-10.0
Homo sapiens, Enrichr library LINCS L1000 Chem Pert

Set type: genes differentially expressed after treatment with a drug or compound
Resource: https://clue.io/

Up-regulated or higher (86):
ACAA2 ADCY3 AGK APOBEC3A ARID3B ARIH1 ARMH3 ATG5 ATP6V0E1 AURKB BIN3 BLNK BLOC1S1 BMP10 BTF3 C1orf35 C6orf62 CACYBP CALML3 CAPN1 CAPN10 CAPN6 CCDC144A CCNC CD6
CENPE CGREF1 CH25H CLDN15 CLEC11A CMPK1 COPS8 COPZ1 COQ8A CPN2 CPNE3 CPNE6 CPOX CYP1A2 CYP51A1 CYTH1 DBP DCHS2 DDX60 DENR DHRS12 DHX9 DMWD DRD1 EBP
EDAR EEF1D EHD2 EOLA1 EPOR ERG ERG28 FBXL12 FLT1 GALNT1 GCAT GNAI2 GREM1 H2AC11 HESX1 HTT IFNA2 IGLL1 IL1B KAT6B LGI1 LOC100508797 NOL3 NOX1 NPHP4
PIK3R3 PKP3 PLS1 PLXND1 PODNL1 RAD50 RASGRF1 RHOV SPACA9 TMEM258 XK

Down-regulated or lower (82):
PCLAF, CLEC1B, RRP1B, DIPK2B, HDAC6, SMYD3, ATP5F1C, AKR1B1, ZYX, KCNA2, HLTF, CA4, TRIB3, ADH5, GM2A, DKC1, NPBWR2, ATP2B3, JADE2, NRIP2, BRF2, ABHD2, ARHGAP32, FKBP4, CD84,
PPP2R5C, ZNHIT6, PRL, NRIP3, COL6A1, COG7, AQP1, FAM149B1, ZNHIT2, INTS3, DIP2C, CALU, CAPZA2, VIPAS39, NPR2, CTRB2, CSGALNACT2, AP1M2, ASIC2, IL16, ALDH9A1, PHKB, LINC01565, PLEKHH3, ERVMER34-1,
ZSCAN12, NHLRC2, CALML5, LPGAT1, TBKBP1, AOX1, CDC14B, CUL9, RABGAP1L, SRPK1, MPZL1, DBP, ZNF783, ATRAID, AMACR, ALDOA, RUVBL1, AK2, BZW1, KCNMA1, CEP72, PSIP1, CLN5, ATP6V0C, NUDT21,
HNRNPH2, HEBP1, MPP3, CALM1, SH3BP5, ANAPC5, SMNDC1
